# CPC007 A549 6H-BRD-A47816767-10.0

Organism: Homo sapiens
Source: Enrichr library LINCS L1000 Chem Pert
Set type: genes differentially expressed after treatment with a drug or compound
Resource: https://clue.io/

Up-regulated or higher (67):
CLDN7, ZC3H7B, CD55, MTMR7, SLC22A1, HLF, MPC2, PPARG, DPYSL4, NR4A3, GADD45B, CHRNA9, IGFBP1, ALDH3A2, RAD50, TRIM13, ABR, CD53, FLT1, DCLK1, CANX, CD300A, CDK10, CBLL1, CEP76,
RFPL2, ZNF132, ADH5, DPP3, COPS8, PLCE1, DBP, PLXNA1, BIRC2, PPP1R14B, TRPV6, STIMATE, CYP51A1, ARHGEF3, SHTN1, FLJ42627, APC2, DHX9, PCLAF, TNFRSF11B, SYNRG, AFF1, CEP72, SIRT3, NKAPD1,
NQO2, EIF3M, ACVR1, OLFML2B, PGGHG, ASAP2, CPD, RAP1GAP, ATG5, GHR, ASGR2, RPL18, GTF2H3, ECEL1, KIR2DS5, GRN, ERAL1

Down-regulated or lower (36):
AK2, APAF1, ARF6, ARHGAP28, ARHGEF2, ARID3B, ASB1, ATXN7L1, BET1, BGN, BLM, CCL17, CCL8, CD163, CD86, CHRNG, CHST3, CLN5, DCAF8, FAM184A, FERMT2, HADH, HROB, ICAM1, LAMA3,
MELK, OXCT1, PHC1, RPN1, ZNF783, ZNF787, ZNF79, ZNHIT2, ZNHIT3, ZNHIT6, ZSCAN12
